# KDM6B KD human GSE28155 sample 2984

Organism: Homo sapiens
Source: Enrichr library Gene Perturbations from GEO
Set type: genes differentially expressed after knockdown, knockout, mutation or overexpression of the named gene
Resource: http://www.ncbi.nlm.nih.gov/geo/

Up-regulated or higher (348):
ARRDC4, AK8, FNBP1, PGLYRP4, IL1R2, HAS3, MMP9, NALF2, PLAT, PDGFRA, SLPI, SPRR2E, KLHDC7B, AOX1, CABP7, GALNT14, ANKRD35, FDCSP, CLIC5, CXCL5, CFTR, TNFAIP6, SAT1, VCX2, TPK1,
CCL20, COXFA4L3, LCE2D, GDA, TYMP, SAMD4A, ARMCX2, MUCL1, LOC338620, CXCL16, LINC00520, IL23A, ISG20, INHBA, HS3ST1, FBXW10B, BMP6, TNFAIP1, SPRR2G, ACSL1, KLK12, OCLN, SAA2, SQOR, CDKL5,
LIPG, NFKBIZ, VPS18, SLFN5, C11orf96, CYP26A1, CCL28, TICAM1, FAM81A, SOCS2, CCL3, FHDC1, IRX5, PI3, GJB2, MAP3K8, VNN1, MUC13, ZC3H12A, HAS2, ENTPD3, SRM, STX1A, IL19, SLC26A9,
CD86, CSF3, DUSP5, SLIT2, SLC6A14, FAM27C, CDC42EP1, PPP4R4, NUAK2, DAPP1, MIA, PCOLCE2, PTPRB, CA8, PLA2G4A, NOD2, NCF1, CXCL3, SERPINB13, IL33R, SCD5, SAV1, EBI3, ZNF585B, MT1L,
RASGRP1, CSGALNACT1, OR7C2, DUSP10, GLIPR2, CFB, IL33, ABCA12, MMP7, OLFM4, LAMP3, RDH16, CXCL8, SNAI1, SIPA1L3, CD47, NAV3, MARCHF4, WFDC5, LRRC2, PLAU, PPP2R5B, SERPINB2, RHBDF2, ZNF573,
THSD1, PIGR, TEK, KRT86, NCF2, VSNL1, SHC4, PPP1R14C, AZGP1, CYP4X1, OVOL1, TMC5, LHFPL6, HSD11B1, ESM1, WIPI1, TNIP3, ADAM19, GALNT5, OGFRL1, GSAP, PPP6R1, TMEFF2, GIMAP4, DDIT4L,
CGA, AKAP12, LAYN, MT1H, RELL1, MSMO1, GJA1, FGD6, MT1X, VNN2, LMLN, PRR15L, MT1B, ZNF750, GADD45A, FN1, THEMIS2, PDZK1IP1, TNFRSF10A-DT, UBD, ANKRD37, SNHG14, S1PR1, RHOV, VIM,
RND1, IFI27, ARHGEF37, BFSP1, SAA4, IDO1, SQLE, ZBED2, VCX, STEAP1, SLC28A3, LIPH, HSD11B2, RNF122, TRIM36, MGLL, CEACAM1, BMAL1, IL36G, TFPI2, RRAD, SOX4, CSF2, LYLDT1, SERTAD4-AS1,
C1S, RHCG, PTX3, IP6K3, GATM, ATP1B1, CDC42EP2, ST6GAL1, DMBT1, SRPX, SOD2, SHISA3, SFTA1P, TMEM132A, S100A9, CCN3, PCSK9, CATSPERZ, LRATD1, ERV9-1, SPANXD, CXCL2, LURAP1L, PP12613, IL4I1,
S100A8, COL8A1, LYST, C1orf54, KRT23, SERPINB1, ODAPH, CLDN23, LAT2, SPRR2D, ITGB7, TNFRSF10A, TMEM154, MT1G, GBP5, FYB1, PPBP, RGS16, GAB2, SPANXA1, LOC440434, TRIM15, DHRS2, PLAUR, LTBP1,
MYB, SLC39A8, TRAF1, AHCYL2, GRHL3, CD52, EDN1, ANGPTL4, DEFB4A, CPOX, ABCA13, E2F7, RAB11FIP1, SOCS1, CCL3L3, IL37, NUDT19, SPRR1B, SLC25A32, FAM222B, FEZ1, LEF1, PKIB, SERPINB7, CDH11,
EREG, KRT6B, VCX3A, GLS, IL1B, RPA4, TUBA3C, TMCC3, NCOA7, HSD17B10, ID3, SPRR1A, NANOS3, KRTAP2-3, CEACAM19, CLDN3, MT2A, GRAMD2B, MAP3K13, ERLN, SLC1A1, CEACAM7, NLRP7, TNFSF11, SPRR3,
KRT34, TBC1D4, ADTRP, MSX2P1, BATF, SLC22A3, PAQR8, AREG, FAM133A, VEGFC, TCIM, CD69, CHST6, LAIR2, CCNJ, LIF, TNFRSF9, IPPK, ARID5A, CFI, IL1A, LGALSL, SEMA7A, KDM7A, HMGCS1,
AFG2B, CXCL1, SPHK1, SAA1, RNF149, SLC9A9, TTYH1, TNF, NAPSB, ATP6V0A1, SPRR2C, CAMK2N2, PTGS2, LOC100505938, TMEM184B, BCL2A1, SUSD2, SLCO4A1, BAMBI, TMEM171, SOX9, G0S2, GFPT2

Down-regulated or lower (252):
ABCG2 ACKR3 ACSF2 ACSS1 ACVR2B ADIRF AGR2 AGRN AKR1B10 ALDH1A1 ALDH3A1 ALDH3B1 ALPG ALPP ANKRD46 ANP32B AOC1 AP2M1 APH1B APLN AQP5 ARL4C ASAP3 ASNS ATP10B
ATP6V1C2 AXL BBS1 BBS10 BLTP3B BMP4 C3AR1 CACNA1E CAND2 CBS CCDC187 CCDC80 CCN2 CCND1 CDC25B CDCA7 CDK2AP1 CDKN1C CDKN2A-AS1 CEBPA CES1 CHST14 CLIC3 CLU COL18A1
CP CPA4 CRAT CSPG4 CTSD CYP1B1 CYP2S1 CYP2W1 CYP4B1 DEFB1 DIS3L DLK2 DNAJC7 DNASE2 DPYSL3 DUSP9 EDN2 ELF3 ELFN1 EN2 EPB41L1 EPHX1 EPHX2 EVX1 EXTL2
FADS3 FAM3B FBP1 FBXO2 FCGRT FES FGD3 FGFR3 FLG FOLR1 FOXD2 FOXQ1 FPGT FUS FUT7 FUT8 FYN GALM GAREM2 GAS6 GBP1 GDPD2 GPR78 GPX7 GRIN1
GRK6 H19 HEG1 HOOK1 HPGD ICAM4 IFIT3 IRX4 ITM2C JDP2 KCNE3 KCNN4 KIF3A KIF4A KIF7 KISS1R KLHDC8B KLK1 KLK10 KLK13 KRT13 KRT19P2 KRT33A KRT4 KRT5
KRT8 KRT8P41 LCOR LGALS7 LGALS7B LINC01278 LINC02897 LMO4 LOC284561 LOXL4 LRP3 LSP1 LY6D LYPD2 LYPD6B MAFG-AS1 MAPT-AS1 MARCO MCAM MED20 MIR1915HG MMP12 MMP13 MOP-1 MPZL3
MYL9 NANOS1 NDUFA1 NEUROG3 NFATC3 NGFR NMNAT3 NYNRIN OBSL1 OGDHL OLFML2A OS9 PADI3 PALLD PALM PCK2 PEG10 PGAP3 PGM1 PHGDH PIK3R1 PKD2 PLAAT2 PLAAT4 PLAC8
PLAG1 PLCD1 PLSCR4 PNMT PPFIBP2 PRICKLE1 PRKAB2 PROC PSAT1 PSCA PTPRR QARS R3HDM1 RAB34 RAVER1 RBP4 REEP4 RGL3 RHNO1 RNF157 RNPS1 S100A4 SCARNA17 SEC24C SEMA4G
SERPINF1 SESN2 SHISA4 SLC1A5 SLC27A2 SLC3A2 SLC40A1 SLC51A SLC60A1 SLC7A7 SLITRK6 SMIM1 SNCG SNTA1 SOSTDC1 SOX2 SPMIP4 SUN2 SYNGR4 SYT8 TCEA3 TGFB1I1 THBS1 TIMP4 TLE2
TLN2 TMC4 TMEM176A TMEM37 TMEM9 TMEM94 TMT1A TNFSF10 TNNC1 TNNI2 TNNT1 TP53I11 TSPAN2 TSPAN8 UCP2 UNC5B-AS1 UPK3B VCAM1 VGLL1 VIPR1 VSIG2 WBP11 WNT10A WNT11 ZNF114
ZNF225 ZNF488

Study: GSE28155
